Organism: Homo sapiens
Source: Harmonizome dataset LINCS L1000 CMAP CRISPR Knockout Consensus Signatures
Set type: gene perturbation
Association: gene-gene associations by differential expression of gene A following perturbation of gene B
Measurement: gene expression by L1000 assay

Increased expression (250):
S100A8, CXCL14, PLK1, XPO7, TFPI, HEY1, NPTX2, LGALS13, S100A9, HOPX, MAP7, FCGBP, GNAS, PROM1, OPHN1, POLE2, STOM, CD93, CD36, TAF9B, RNPS1, LYZ, TSPAN13, SPARCL1, RPA3,
ADGRF5, BPHL, CDCA4, NEBL, CLEC2B, IMPA2, FABP7, TIMP3, MPZL2, HSPB1, SNRPG, PDLIM3, TMSB15A, LCP1, SDC2, PCLAF, RCN2, SIVA1, NDUFAB1, PCK1, CCNC, KIF20A, REEP1, AQP3, GUCY1B1,
MLF1, NQO2, LMO3, THBD, FABP4, PLSCR4, CCNA2, PSMA7, SKP1, TUSC3, CD200, AQP1, SPARC, FRZB, COMMD10, TMEM47, CD34, ANOS1, SUB1, HMGB2, PLP1, LAMA4, PBK, F2RL1, SKIC8,
GMFG, MRPL39, SLC35A5, ACKR3, ID4, GNG10, TMEM14B, RDX, SRGN, FZD6, S100A7, DEK, LSM5, MGP, GUCY1A1, HOXA5, RBM3, ITGAE, SERPINF1, TFDP1, TXNIP, RAPGEF5, KCNJ15, SKAP2, CALD1,
ADGRG6, HPF1, S100B, RPP40, SNX10, PCSK1N, DLGAP5, PCSK1, FGFR3, YWHAE, HBB, VDAC3, PLPBP, LAPTM5, COPS4, PTPRZ1, UQCRC2, CCT5, GINS1, TMX1, PSMD10, MOCS2, KLHL23, DEPDC1, TPM4,
LIMCH1, HADHA, ASH2L, ARL6IP1, ID1, OLFM1, SELENOW, CXCL12, RGCC, SPRR1B, SPRY1, EMP2, ARID4A, NDFIP1, SOX11, BARD1, CA4, ESD, PRKD3, DMAC2L, MEF2C, HSBP1, IFITM3, TSPAN6, HMMR,
PTPRN2, TIPRL, SLC25A15, IFT52, GIMAP6, TMEM45A, CYB5A, NETO2, GSTA1, ANGPT2, GEMIN2, PRELID3B, PLA2G2A, PLN, PDE4B, PXMP2, DCK, FABP5, CDK1, TYRP1, DHFR, LMAN1, METRN, HMGN1, CBFB,
CFI, ABCD3, TMBIM4, CRIP2, CNOT7, TSPAN12, PUDP, PSMA3, PLS3, MANSC1, VBP1, PRDX3, RNASEH2A, DLK1, TYROBP, CRYZ, CPE, TXNDC9, CRABP1, BIRC5, PRIM1, CDKN1B, FHL1, EXOC5, SLC2A4RG,
ERLIN2, SCAMP1, CCT2, DCXR, GJA1, RGS5, KLHDC3, CYTL1, NUDT21, MEOX2, ENPP1, CBX3, KARS1, SUMO3, ITM2A, ANKRD46, PTTG1, CDCA3, PODXL, SCNN1B, SRM, NCAPG2, CLCA4, DNAJA3, PTMA,
ASF1B, CALR, TRIP13, CXADR, CEL, MRPL20, S1PR1, NREP, GAS1, U2AF1, SPINK5, ALPL, SIRT5, SELL, UFL1, HMGB1, KRT10, MDFIC, DPYD, PAFAH1B3, CEP43, SPC25, MAT2A, NEDD9, ACTG2

Decreased expression (249):
CHAC1 BMP4 TSPAN8 HSPA1A POU2AF1 ADO BIK DNAJB2 IRS2 HERPUD1 CYP1B1 KLK11 HMOX1 MMP7 G0S2 CALB1 DDIT3 H2BC5 LOXL1 ASNS KRT19 STC2 CXCL13 BASP1 LEF1
CD9 RNF167 SLC3A2 HSPA2 TNFAIP2 RRBP1 SOX9 LAMB3 SULT1C2 ATF4 RELB GALNT3 GPNMB SERPINE2 JAG1 TACSTD2 PDGFC LARP6 RRAGD H1-0 TGFA SPOCK1 PPP1R15A SLC7A8 CRISPLD2
MICAL2 GAS6 SPATA20 NEAT1 CDKN1A PLAAT3 MZB1 INHBA EIF5B DNMBP AMDHD2 TNFSF9 RRS1 SLC7A1 PLAU PSEN1 SLC2A6 ZNF91 STK38 PDZK1IP1 REG1A TCN1 TGM2 SLC7A11 CAMTA2
PDLIM4 HEPH CAPG QPCT CD79A ODC1 INPP4B H2AC6 TPD52 PSAP YBX3 HSPH1 SECISBP2L SERPINB2 ALDH2 PTK2 LCN2 STAT3 MVP NKX3-1 PICALM ZSWIM8 FADS3 FAM50A CHST11
LAMC2 NUPR1 WASHC4 MYH9 MSMB FOSL2 SMG7 AOC1 RRAGA GARS1 BLNK CRISP3 TIPARP SIK3 LIF DUSP5 NEO1 IGFBP2 CPA3 SQSTM1 TNFRSF17 MAPKBP1 CD19 OSBPL10 H2BC12
ACTN1 GPRC5A GADD45A ADRB2 GBA1LP OPTN LAMP1 SMAD7 MYRF BACH2 PRKCA SLC36A1 GEM VGLL4 PLXNA1 INPPL1 ABHD4 AMIGO2 NRBF2 PLXNB2 RETREG2 ZC3H12A CA12 KCTD5 BTG1
ERCC5 TRIB2 JMJD1C KANK1 JCHAIN GABARAPL1 CCN3 MCOLN1 CHST15 CXCL3 PDE4A ABCC5 ZKSCAN1 AKAP8L CDR2L HOMER3 LRP4 AGR2 SLC18A1 NFKBIB MED13 H2BC9 COL9A2 FBLN1 CD82
PAEP TNIP1 SHMT2 MYBL1 TPP1 FTH1 GAB2 MLPH CTBP2 TLE4 PAX5 USP47 ERAP2 PMEPA1 CUX1 C2CD2 TRIP12 TPST2 CIZ1 ATF7IP LSS RABEP2 HIP1R WNT5B GSDME
GPR137B MAD1L1 TUFT1 NOTCH2 YARS1 ITGB4 DEPTOR IGFBP6 ANKRD11 ANO1 ARAP1 EIF2AK3 TRIB3 BTK ARL4A CDK5RAP3 LYST BHLHE41 COL16A1 IPO13 TBL1X TARS1 DNAJB1 TUG1 EIF5A
CALCOCO1 SPR PLXNA3 NPC2 KLK2 MAFB BRD4 BIRC3 P4HA2 AKR1B1 GOLGB1 CDH17 NADSYN1 H1-2 SOCS1 ANKRD12 HSPA6 CLCN7 PPFIBP2 SLC7A5 FTSJ3 CNOT4 SNRNP70 AKAP12

Gene list: CCL5
chemokine (C-C motif) ligand 5. This gene is one of several chemokine genes clustered on the q-arm of chromosome 17. Chemokines form a superfamily of secreted proteins involved in immunoregulatory and inflammatory processes. The superfamily is divided into four subfamilies based on the arrangement of the N-terminal cysteine residues of the mature peptide. This chemokine, a member of the CC subfamily, functions as a chemoattractant for blood monocytes, memory T helper cells and eosinophils. It causes the release of histamine from basophils and activates eosinophils. This cytokine is one of the major HIV-suppressive factors produced by CD8+ cells. It functions as one of the natural ligands for the chemokine receptor chemokine (C-C motif) receptor 5 (CCR5), and it suppresses in vitro replication of the R5 strains of HIV-1, which use CCR5 as a coreceptor. Alternative splicing results in multiple transcript variants that encode different isoforms. [provided by RefSeq, Jul 2013] (NCBI Entrez Gene Database, 6352)
Link: https://ncbi.nlm.nih.gov/gene/6352
